MS4A1
Homo sapiens, Harmonizome dataset LINCS L1000 CMAP CRISPR Knockout Consensus Signatures

membrane-spanning 4-domains, subfamily A, member 1. This gene encodes a member of the membrane-spanning 4A gene family. Members of this nascent protein family are characterized by common structural features and similar intron/exon splice boundaries and display unique expression patterns among hematopoietic cells and nonlymphoid tissues. This gene encodes a B-lymphocyte surface molecule which plays a role in the development and differentiation of B-cells into plasma cells. This family member is localized to 11q12, among a cluster of family members. Alternative splicing of this gene results in two transcript variants which encode the same protein. [provided by RefSeq, Jul 2008] (NCBI Entrez Gene Database, 931)

Link: https://ncbi.nlm.nih.gov/gene/931
Set type: gene perturbation
Association: gene-gene associations by differential expression of gene A following perturbation of gene B
Measurement: gene expression by L1000 assay

Increased expression (249):
PLIN2, MBOAT7, EEF1A2, HS2ST1, HOXC6, TM4SF4, PLXNB2, RRAGA, RFTN1, CD40, POLDIP2, ACADVL, SORBS3, ALDH2, MAGEA3, MGLL, MDK, IL7R, AURKB, TCIRG1, TSPYL5, FPGS, ALDOA, HSPB1, HSPA1A,
MYBL1, PDZK1IP1, MYBL2, DSP, FZD2, TWF2, TNIP1, PNKP, PFKFB3, MMP2, PLXNA1, MT1HL1, OXTR, PRKCSH, PITX3, KRT23, TSPO, PAFAH1B3, CD320, FADS3, ARHGEF40, SLC43A3, MT1H, NPTX2, AMDHD2,
LGALS4, NBEAL2, PLXND1, BGN, MMD, FSCN1, SDC4, DGKZ, AMPD2, GPX4, ACTN4, SLC7A11, MVP, NNMT, ADGRE5, TWIST1, EIF5A, CLTB, DLK1, MGAT4B, TFF2, MT2A, SCARB1, KRT8, CSK,
CYB5R2, TUBA4A, FTH1, ATP6V0D1, TRIM28, HMGA1, PLK1, DMD, EPS8L1, MUC5B, FBLN5, EIF4EBP1, CHI3L1, MT1G, MARCKSL1, NPAS2, PEX2, INTS1, MOXD1, LYPD1, AP2S1, TSEN34, STC2, HAMP, ETV5,
ANPEP, AGRN, MMP19, WASHC4, CNN2, HIP1R, KLK11, IL1R2, WDTC1, IKBKE, PXDN, GABRP, PXDC1, DHCR24, FHOD1, AACS, CD22, RANGAP1, GSTP1, SKIC2, STX4, MME, FHIP2B, CORO1B, PIEZO1,
PTOV1, RAB11FIP1, POLR2E, EIF3G, HOMER1, CXCL14, MS4A1, VNN1, TPM2, BANP, ELF3, MAP7D1, CALML5, TEX10, HMOX1, ECH1, WNT5B, ZNF395, TFRC, MT1X, FCHO1, GTSE1, SIM2, SF3A2, POLR2I,
LOXL2, MYL9, NT5DC2, STMN2, SHB, PSMD4, SQSTM1, GSTM3, DSG1, FBP1, ELAC2, TCF7, BCAP31, AKT1, NUCB1, WNT5A, QPCT, LIG1, PSCA, OAZ1, PLOD3, CHAC1, SNRPB, MEIS2, GFUS,
GREM1, FGFR1, GMDS, CRIM1, MPST, BLNK, SLC17A9, ARL6IP4, PDLIM2, MEGF6, RRAS2, IGFBP1, VPREB3, RGL2, MAGEA1, BID, NSMF, PIM1, CLIC3, SGK1, MAEA, IGFBP2, WRAP53, MUC13, RRP12,
PRR16, EPS8L3, TSPAN8, CBS, COL1A2, ABCC3, SULT1C2, SEC61A1, PIK3CD, PDLIM4, ADGRL2, TUBB4B, DDAH2, TSC2, POR, MSL1, ALDH3B2, GOLGA8A, RABEP2, AOPEP, AGPAT2, VPS72, SRC, EIF3B, FARP1,
KIF2C, RUVBL1, MAP1S, C7, ACAA1, SPAG7, OPHN1, GPAA1, FASN, LAMP1, TJP3, MAPKAPK2, CYB5R1, SF3B4, CEP170B, LONP1, MT1F, CHST1, PIH1D1, PLIN3, RGS13, PLEKHM1, NECTIN2, SPSB3

Decreased expression (249):
MAP7, TSPAN7, GNAS, COPS7A, METRN, ADIRF, IGFBP5, CPA3, FIS1, TPSAB1, ID4, KRT6A, IFI44L, LXN, CST7, DUSP5, S100A2, PLAT, TIMM22, S100A14, COG7, HLA-DQA1, REEP5, CNN3, CDH1,
MYOF, SELENOP, CEACAM6, SFRP4, AKAP8, SERPINB2, SERPINA3, PTPRD, PRTN3, PLN, RCAN1, MRPL12, AKR1C3, MGP, IFIT1, TXNIP, ITM2A, SPARCL1, ACAT1, SLC15A2, JCHAIN, H2BC5, SCN3A, STOM, TSPAN6,
TRIB2, PPP4R3A, PCLAF, BTG2, GPM6B, S100A8, ID1, GZMA, GRIA2, BAZ2B, SCD, TACSTD2, IFI27, RPS6KA5, DNAJB9, GALNT3, COL4A5, GLUD2, ALDH1A3, TENT5C, TGM2, AP2B1, SLC27A2, TMEM135, COX7B,
FABP7, MED21, SLC26A2, HNMT, RALB, TIMP3, FRZB, ANXA1, AMMECR1, RARRES1, SLC39A6, ALDH1A2, AQP1, NDFIP1, CEACAM1, TFPI2, TAF9B, SERPINF1, TBL1XR1, MS4A6A, RNASE2, TRAM1, CTSG, NMD3, CXCL13,
NDUFA1, CPM, ME2, TSPAN31, MS4A4A, SPON1, PLAU, ASPN, CHN2, NR4A2, SNX10, LCP2, CDK14, FAM3C, ESRP1, ALDH6A1, RAPGEF2, SVIL, SPTBN1, TMEM106B, STAM, LMBRD1, ENSA, FAR2, AMACR,
TENT5A, B3GNT2, SPRR1B, DCLK1, IDO1, PELI2, DAZAP2, NKX2-2, KRT5, FXYD3, KIFAP3, RAD23B, PODXL, IFITM1, EGFL6, COMMD10, TMEM230, PDLIM3, SELENOT, HIPK3, CREB3L2, HPGDS, GPATCH8, ALOX5AP, PLXDC1,
GCLC, CD177, SERPINI1, MRPL35, PTPN22, FAXDC2, RCN2, LSM12, ING3, GLUL, ABCG2, LIPT1, COL4A6, GNA13, PTK2, ATP2B4, EAPP, GLUD1, PREPL, RCAN2, VEZF1, OGT, ZDHHC6, SRSF1, FRS2,
CD93, FOXA1, WFDC2, CCDC47, DUT, MS4A3, CD14, SYT1, CLDND1, DCTN4, RDX, EAF2, PIEZO2, TNC, JARID2, FCER1G, PLPP1, AP1S2, FXYD1, ADAM10, PRDX4, NCK1, FGF13, NFYA, STK26,
LDHB, CD200, UBE2A, ANGPTL2, CLEC2B, SCGB2A1, ENO2, MAP2K6, CSTA, CD69, COG5, MINPP1, CASP10, COIL, NDUFB3, ARHGEF6, TGFB3, RNASE3, ZBTB38, WASL, MTX2, CPVL, PLS1, SMPDL3A, MORC3,
FGL2, GTF2A2, CMAHP, SCRG1, OGA, HDAC4, EIF1AY, TMEM87A, STK38L, BEX1, PIP5K1B, SATB2, ZIC1, AKR1B1, ENPP2, OCRL, MSX1, OPA1, SC5D, SPOP, PJA2, YWHAH, PNOC, GSR
